# CPC006 PL21 6H-pi 103 hydrochloride-11.1

Organism: Homo sapiens
Source: Enrichr library LINCS L1000 Chem Pert
Set type: genes differentially expressed after treatment with a drug or compound
Resource: https://clue.io/

Up-regulated or higher (92):
NR2F6 PREP ARSD RBM6 FAM234B CAPN9 AKR1A1 ATP9A HERC5 CIB2 EPB41L1 HBB ERBB3 ZNF287 HIGD2A CGREF1 BIRC2 LRPAP1 CIRBP CYP2E1 HTR3A BCAN CAPRIN1 TRIM13 PNLIPRP2
AKR1C1 DHRS12 CHRNG APOF BCAT2 EPS8 DPT ARFGAP1 APOBEC3G ALPG BMAL1 KHDRBS3 CHRNA3 MTCL1 CTRB2 DENR CENPQ PKP3 ATN1 DHX29 HIGD1B MVB12B ERAP1 ST3GAL6 ATP5PD
PMAIP1 GLP2R AP3S2 RAB11B CD40 CCND2 TPI1 TAF1A XIST EI24 CCNA2 FOXN3 AOX1 NPBWR2 PRKX PTMA AK2 DMAC2 ETV2 SYTL2 RAD50 KIRREL1 PRY BCKDHB CDC14B
PMP22 PPP2R5D ARHGAP33 SPAG4 ITGB3 AR ART3 JAG1 CREB1 CD207 DCLK1 CBLB ACTG1 PMPCA KAT7 RARB BAZ2A

Down-regulated or lower (85):
- ABCA5 (ATP binding cassette subfamily A member 5)
- ADAM10 (ADAM metallopeptidase domain 10)
- ALMS1 (ALMS1 centrosome and basal body associated protein)
- ANO10 (anoctamin 10)
- AOC2 (amine oxidase copper containing 2)
- APOBR (apolipoprotein B receptor)
- ASRGL1 (asparaginase and isoaspartyl peptidase 1)
- ATF5 (activating transcription factor 5)
- ATP11B (ATPase phospholipid transporting 11B (putative))
- ATP2A3 (ATPase sarcoplasmic/endoplasmic reticulum Ca2+ transporting 3)
- C6orf62 (chromosome 6 open reading frame 62)
- CALU (calumenin)
- CASP1 (caspase 1)
- CCL11 (C-C motif chemokine ligand 11)
- CCL5 (C-C motif chemokine ligand 5)
- CD320 (CD320 molecule)
- CD40 (CD40 molecule)
- CDHR1 (cadherin related family member 1)
- CDK2 (cyclin dependent kinase 2)
- CENPC (centromere protein C)
- CEP97 (centrosomal protein 97)
- CNOT3 (CCR4-NOT transcription complex subunit 3)
- CNOT8 (CCR4-NOT transcription complex subunit 8)
- COBLL1 (cordon-bleu WH2 repeat protein like 1)
- COPS8 (COP9 signalosome subunit 8)
- CORIN (corin, serine peptidase)
- CRYZL1 (crystallin zeta like 1)
- CTBS (chitobiase)
- DNAJC9 (DnaJ heat shock protein family (Hsp40) member C9)
- EED (embryonic ectoderm development)
- EIF3M (eukaryotic translation initiation factor 3 subunit M)
- EML3 (EMAP like 3)
- EP300 (EP300 lysine acetyltransferase)
- ERLIN1 (ER lipid raft associated 1)
- FRMPD1 (FERM and PDZ domain containing 1)
- FRS3 (fibroblast growth factor receptor substrate 3)
- GABRR2 (gamma-aminobutyric acid type A receptor subunit rho2)
- GART (phosphoribosylglycinamide formyltransferase, phosphoribosylglycinamide synthetase, phosphoribosylaminoimidazole synthetase)
- GRAMD4 (GRAM domain containing 4)
- H2AC11 (H2A clustered histone 11)
- HINT1 (histidine triad nucleotide binding protein 1)
- HSPH1 (heat shock protein family H (Hsp110) member 1)
- IFI44L (interferon induced protein 44 like)
- IGHM (immunoglobulin heavy constant mu)
- IL13RA1 (interleukin 13 receptor subunit alpha 1)
- INAVA (innate immunity activator)
- ITCH (itchy E3 ubiquitin protein ligase)
- ITGA2B (integrin subunit alpha 2b)
- ITGA8 (integrin subunit alpha 8)
- ITGB5 (integrin subunit beta 5)
- JUN (Jun proto-oncogene, AP-1 transcription factor subunit)
- KCND3 (potassium voltage-gated channel subfamily D member 3)
- KCNK5 (potassium two pore domain channel subfamily K member 5)
- MAIP1 (matrix AAA peptidase interacting protein 1)
- MELK (maternal embryonic leucine zipper kinase)
- MNAT1 (MNAT1 component of CDK activating kinase)
- NALF2 (NALCN channel auxiliary factor 2)
- NCK2 (NCK adaptor protein 2)
- NR0B1 (nuclear receptor subfamily 0 group B member 1)
- NR0B2 (nuclear receptor subfamily 0 group B member 2)
- NTRK2 (neurotrophic receptor tyrosine kinase 2)
- OLFML2B (olfactomedin like 2B)
- PATJ (PATJ crumbs cell polarity complex component)
- PKLR (pyruvate kinase L/R)
- PRKACA (protein kinase cAMP-activated catalytic subunit alpha)
- PRKCI (protein kinase C iota)
- PTK2 (protein tyrosine kinase 2)
- PTPN6 (protein tyrosine phosphatase non-receptor type 6)
- REX1BD (required for excision 1-B domain containing)
- RFX1 (regulatory factor X1)
- SIRT3 (sirtuin 3)
- SLC27A3 (solute carrier family 27 member 3)
- SPDL1 (spindle apparatus coiled-coil protein 1)
- SSBP2 (single stranded DNA binding protein 2)
- ST3GAL5 (ST3 beta-galactoside alpha-2,3-sialyltransferase 5)
- UBE3C (ubiquitin protein ligase E3C)
- VCAN (versican)
- XBP1 (X-box binding protein 1)
- ZNF783 (zinc finger protein 783)
- ZNF839 (zinc finger protein 839)
- ZNHIT2 (zinc finger HIT-type containing 2)
- ZNHIT6 (zinc finger HIT-type containing 6)
- ZPBP (zona pellucida binding protein)
- ZSCAN12 (zinc finger and SCAN domain containing 12)
- ZYX (zyxin)
